Set: Rapamycin-20 uM in DMSO-Rat-Primary rat hepatocytes-1d
Species: Rattus norvegicus
Database: Enrichr library DrugMatrix
Set type: genes differentially expressed in rat or human cells and tissues after a compound
Resource: https://ntp.niehs.nih.gov/drugmatrix/

Up-regulated or higher (251):
Insig2, Bag1, Smpd1, Tmbim6, Mst1, Guk1, Dclre1a, Ubxn6, Btf3, Znrf1, Gtpbp2, Stat3, Mat1a, Ahcy, Tmed10, Magt1, Ybx1, Ube2r2, Rpl23, C17h6orf62-ps1, Erlec1, Sdf2l1, Lsm10, Rhoa, C1qbp,
Rbm3, Tram1, RGD1565157, Lamtor1, Cnn2, Polr2i, Coa5, Pdia5, Dnajb9, Ncln, Rpsa, Grn, Ppp2r1b, Serp1, P2ry2, Cnppd1, Gnai1, Eef1g, Sec11a, Hspa13, Dnajc3, Ccni, Rnf114, Sft2d2, Pbld1,
Abhd14b, Tuba1b, Pck2, Depp1, Anapc5, Slpi, Etf1, Rps20, Rack1, Pmvk, Dis3l, Cyp3a23-3a1, Rpl21, Ap2m1, Lamp2, Rps10, Npc2, Ccng1, Pdia3, Thada, Dctpp1, Acta2, Mrps18b, Manf, Cp,
Ibsp, Rps5, Tmed9, Ivns1abp, Arpc1a, Selenof, Enpp3, Carhsp1, Lcn2, Bola1, Yipf4, Odc1, Sec11c, Wdr45, Lsm8, Nupr1, Rcl1, Pnpla2, Oxa1l, Alb, Fcgrt, Secisbp2l, Tmem50a, Mrpl30, Copz2,
Pck1, LOC100912041, Slc25a3, Smim14, Mgst1, Psme1, Cxcl1, Rpl10a, Fkbp11, Eif3g, Cox17, Sox4, Ldha, Wbp1l, Rpl6, Iars1, Polr1h, Gpnmb, Kcna2, Srp72, Pacc1, Gabarap, Serping1, Dnpep, Nap1l1,
Dstn, Tmed2, Anapc11, Mrpl9, Slc3a2, Enc1, Atg101, Cnn3, Gadd45a, Arf5, Dpagt1, Pawr, Gsta2, Akt2, Mrpl53, C4bpa, Akr1b15, Alcam, Ddx24, Btg2, Klf6, Fmo5, Hbp1, Stmn1, Lypla2,
Pde4b, Psmd4, Comtd1, Armc10, Gc, Tmt1a, Commd5, Nsa2, Gfer, Pfdn5, Ube2b, Tmed7, Spcs3, Eif3a, Prps1, Npm1, Rhog, Plpp5, Ccnt2, Txn1, Rnf10, Nob1, Tcp1, Spns1, Cd14,
Oser1, Irak1, Rsad2, Eif4e2, Churc1, Isca2, Psmg1, Tubb5, Comt, Rpl12, Abcf2, Eef1b2, Gars1, Uso1, Utp3, Nop53, Wfdc2, Eif5, Slc17a5, Ipo4, Kdelr1, Atp5mc2, Jtb, Ctsl, Gmppa,
Hspa5, Lgals3, Ccdc86, Hspa8, Cisd3, Rpl32, Arfgap3, Sars1, Pnp, Wbp2, Mapk6, Srm, Ssr2, Ubl4a, P4hb, Cebpd, Sod1, Tmem256, Cyp2c6, Lrrc42, Ap1ar, Fbxo6, Asns, Cnot8, C9,
Wsb2, Arl2bp, Serpina3n, Tmem248, Creg1, Cisd1, H1f0, Yae1, Stx4, Sypl1, Map2k5, Rpl29, Ythdf3, Zfp524, Atp6v0b, Pelo, Tmem147, Maml3, Rps15, Nme2, Ypel3, Cuta, Sod2, Exosc5, Canx,
Eef2

Down-regulated or lower (349):
Tagln2, Usp5, Nlgn2, Rbp1, Glod4, Cxcl11, Tagln, Selenow, Hprt1, Samm50, Apcs, Trappc1, Ldhal1, Usp14, LOC685548, Cryab, Cav1, Pxmp2, Nrep, Snrnp27, Sparc, Atosb, Flna, Tpt1, Akr7a3,
Agrn, Hspe1, Eif2b4, Babam1, Nsun2, Cfl1, Id2, Adora3, Ndufb8, Dot1l, Tnfrsf9, Ppfibp1, Btbd2, Mesd, Yipf1, Ebpl, Tns1, Ephx1, Cyp3a18, Maob, Hmox1, RT1-Da, Psma5, Col18a1, Cnp,
Ccdc47, Uqcrh, Mif, Agt, Hmgn3, Rnls, Fam162a, Dars1, Rab11a, C13h1orf115, Proc, Zfp36l1, Spp2, Park7, F10, Atp5mc1, LOC120101643, Ndufb10, Atp5f1d, S100a16, Mdh2, Gbe1, Lyplal1, Tspan3, Akr1a1,
Psmb9, Nme3, Atp6v1a, Nsdhl, Plat, Mrpl17, Cltc, Psmc2, Klc1, Gypc, Psmd5, Id3, Eci3, Hrg, Cd63, Acy1, Slc2a2, Avpr1a, Psmc4, Taldo1, Cpb2, Khk, Mpc1, Psmb7, Psmb2,
Acot9, Cdh17, Bag3, Rab17, Acadl, Lsr, Slc39a4, Atp5mc3, Sult1a1, Rarres2, Puf60, Rpl10, Acaa2, Fabp7, Emc10, Aldh3a2, Serpina3c, Ywhah, Abcb11, Dync1i2, Hmga2, Myadm, Ugp2, Gstt3, Decr1,
Actl6a, Tm4sf4, Nedd4, Erp29, Glod5, Chordc1, Vegfa, Rhoc, Atp5pb, Psmb4, Rps3a, Orm1, Lamp1, Ccl6, Atp5f1a, Cycs, Tpm4, Cyp4f6, Slc22a1, Gclm, Trim27, Slc16a3, Apoe, Ces1c, Acta1,
Psma2, Ugt2b15, Gclc, Nfe2l2, Fabp2, Selenbp1, Rpl39, Tgm2, Cdh1, Tmem176a, Ube2l6, Csrp1, Hao2, Ndufa5, Diaph1, Sccpdh, Mfge8, Bzw1, Osgin1, Pitrm1, Zc3h15-ps3, Sptbn1, Skap2, Gstp1, Snw1,
Hnrnpa1, Plpp2, Mrpl16, Crym, Hp, Adtrp, Calm3, Haao, Upb1, Rbm10, Pah, Ddx39a, Snx3, Suclg1, Tubb4b, Copb2, Gamt, Serpinb9, Cyp2c22, Hcfc1r1, Fam120a, Palm2akap2, Dnajc8, Apoc1, Bcap31,
Fabp1, Pigr, Dnase2b, Anxa2, Ppp2ca, Manba, Furin, Reln, Ptgr1, Echdc1, Ugdh, Selenop, Xpo7, Nipsnap3a, Tceal8, Prpsap2, Dnaja2, Ola1, Egln1, Egln3, Pecr, Cacybp, Tbce, Cstb, Psmb10,
Pkdcc, Hnrnpm, Apoa1, Mgat1, Bex3, Pts, Rbbp7, Cidea, Adm, Vps29, Psme2, Mtarc2, Ndufaf8, Enpep, RGD1564906, Bri3, Babam2, Eif5b-ps1, Vdac3, Psmb3, Uqcc2, Pyroxd2, Pdlim1, Mgmt, Slain2,
Gusb, Urah, Dcakd, Pgam1, C1qb, Anp32e, LOC100910973, Fth1, Prdx1, Slc4a4, Dram2, Micos10, Dynll1, Higd1a, RGD1561181, Itm2c, Gstm1, Ostf1, Acp5, Trap1, Ninj1, Sh3bgr, Cd74, C3, Col4a1,
Sdhb, Dhrs1, G3bp2, Alad, Tspan31, Arhgap8, Slc40a1, Psmd2, Tceal9, Aifm1, Rbis, Arl6ip5, Rps19, Rnf128, Hadh, Atp5f1c, A2m, Abhd2, Dync1li2, Adi1, Cib1, Cavin3, Tacr1, Clu, Commd8,
Mgat4b, Kank1, Bsg, Qprt, Tjp1, Memo1, Srd5a1, Ca3, Acads, Atp1b1, Plbd2, Tmem222, Slc12a7, Plaat3, Cyp1a2, Acadvl, Glul, Anxa5, Serpina10, Rps6, Nipsnap1, Pdk1, Myh9, UGT1A6, Col4a5,
Pgap6, Swi5, Tcea3, Fat1, Pfdn1, Gckr, Septin2, Echdc2, Pgk1, C1qc, G0s2, Selenoh, Afg3l2, Gpm6a, Lhpp, Cd276, Cldn3, Tyrobp, Sub1, Rnaset2, Lgals3bp, Dpp4, Tnfrsf12a, C1qa
